# gemfibrozil-5488

Organism: Homo sapiens
Source: Harmonizome dataset CMAP Signatures of Differentially Expressed Genes for Small Molecules
Set type: small molecule perturbation
Association: gene-small molecule associations by differential expression of gene following small molecule perturbation
Measurement: gene expression by microarray

Increased expression (100):
- AFF1 (ALF transcription elongation factor 1)
- AGMAT (agmatinase (putative))
- ARHGDIG (Rho GDP dissociation inhibitor gamma)
- C5AR1 (complement C5a receptor 1)
- CALD1 (caldesmon 1)
- CAMK4 (calcium/calmodulin dependent protein kinase IV)
- CASD1 (CAS1 domain sialic acid O acetyltransferase 1)
- CCDC93 (CCC complex scaffolding subunit CCDC93)
- CCL21 (C-C motif chemokine ligand 21)
- CHST8 (carbohydrate sulfotransferase 8)
- CNTN1 (contactin 1)
- CREBZF (CREB/ATF bZIP transcription factor)
- CRIP1 (cysteine rich protein 1)
- CTBP2 (C-terminal binding protein 2)
- CTDP1 (CTD phosphatase 1)
- CUL9 (cullin 9)
- CXCR4 (C-X-C motif chemokine receptor 4)
- CYP4F12 (cytochrome P450 family 4 subfamily F member 12)
- DICER1 (dicer 1, ribonuclease III)
- DNMT3A (DNA methyltransferase 3 alpha)
- EDRF1 (erythroid differentiation regulatory factor 1)
- EGR1 (early growth response 1)
- EIF2S2 (eukaryotic translation initiation factor 2 subunit beta)
- ELN (elastin)
- FAM120C (family with sequence similarity 120 member C)
- FAM30A (family with sequence similarity 30 member A)
- FCGR2C (Fc gamma receptor IIc (gene/pseudogene))
- GIMAP5 (GTPase, IMAP family member 5)
- GNA14 (G protein subunit alpha 14)
- GNS (glucosamine (N-acetyl)-6-sulfatase)
- GPA33 (glycoprotein A33)
- GPM6B (glycoprotein M6B)
- GPR21 (G protein-coupled receptor 21)
- GSPT1 (G1 to S phase transition 1)
- GTF2A1 (general transcription factor IIA subunit 1)
- HMGN5 (high mobility group nucleosome binding domain 5)
- IFNA17 (interferon alpha 17)
- IKBKB (inhibitor of nuclear factor kappa B kinase subunit beta)
- IL1B (interleukin 1 beta)
- ITGA8 (integrin subunit alpha 8)
- ITGB3 (integrin subunit beta 3)
- KCNK10 (potassium two pore domain channel subfamily K member 10)
- KCNS1 (potassium voltage-gated channel modifier subfamily S member 1)
- KLHL25 (kelch like family member 25)
- LENEP (lens epithelial protein)
- LILRB3 (leukocyte immunoglobulin like receptor B3)
- LMF1 (lipase maturation factor 1)
- LOC257152
- MAPK11 (mitogen-activated protein kinase 11)
- MARK4 (microtubule affinity regulating kinase 4)
- MFAP5 (microfibril associated protein 5)
- MIA2 (MIA SH3 domain ER export factor 2)
- MTMR2 (myotubularin related protein 2)
- MYB (MYB proto-oncogene, transcription factor)
- MYL10 (myosin light chain 10)
- MZF1 (myeloid zinc finger 1)
- N4BP1 (NEDD4 binding protein 1)
- N4BP3 (NEDD4 binding protein 3)
- NF1 (neurofibromin 1)
- NF2 (NF2, moesin-ezrin-radixin like (MERLIN) tumor suppressor)
- NR3C1 (nuclear receptor subfamily 3 group C member 1)
- NRG1 (neuregulin 1)
- NSUN6 (NOP2/Sun RNA methyltransferase 6)
- OR3A3 (olfactory receptor family 3 subfamily A member 3)
- OSGIN1 (oxidative stress induced growth inhibitor 1)
- OSMR (oncostatin M receptor)
- PCDHGB5 (protocadherin gamma subfamily B, 5)
- PCSK6 (proprotein convertase subtilisin/kexin type 6)
- PDK4 (pyruvate dehydrogenase kinase 4)
- PECAM1 (platelet and endothelial cell adhesion molecule 1)
- PEG10 (paternally expressed 10)
- PI4K2A (phosphatidylinositol 4-kinase type 2 alpha)
- POU5F1B (POU class 5 homeobox 1B)
- PPP2R3A (protein phosphatase 2 regulatory subunit B''alpha)
- PRKAR2A (protein kinase cAMP-dependent type II regulatory subunit alpha)
- PTCRA (pre T cell antigen receptor alpha)
- PTPN2 (protein tyrosine phosphatase non-receptor type 2)
- RAD51B (RAD51 paralog B)
- RBFOX1 (RNA binding fox-1 homolog 1)
- RBM3 (RNA binding motif protein 3)
- RUFY3 (RUN and FYVE domain containing 3)
- SAG (S-antigen visual arrestin)
- SAMD4A (sterile alpha motif domain containing 4A)
- SEMA4A (semaphorin 4A)
- SEMA4G (semaphorin 4G)
- SH3BP2 (SH3 domain binding protein 2)
- SLC47A1 (solute carrier family 47 member 1)
- SLC9A8 (solute carrier family 9 member A8)
- SLN (sarcolipin)
- SREBF2 (sterol regulatory element binding transcription factor 2)
- STON1 (stonin 1)
- SZT2 (SZT2 subunit of KICSTOR complex)
- TADA2A (transcriptional adaptor 2A)
- TGFBR3 (transforming growth factor beta receptor 3)
- TMEM209 (transmembrane protein 209)
- TMPRSS3 (transmembrane serine protease 3)
- XIAP (X-linked inhibitor of apoptosis)
- ZMYND8 (zinc finger MYND-type containing 8)
- ZNF318 (zinc finger protein 318)
- ZNF821 (zinc finger protein 821)

Decreased expression (100):
- KLHL26 (kelch like family member 26)
- RIPK1 (receptor interacting serine/threonine kinase 1)
- PIGH (phosphatidylinositol glycan anchor biosynthesis class H)
- ONECUT2 (one cut homeobox 2)
- MOSPD3 (motile sperm domain containing 3)
- TRABD (TraB domain containing)
- FGGY (FGGY carbohydrate kinase domain containing)
- GNL3LP1 (G protein nucleolar 3 like pseudogene 1)
- PROCR (protein C receptor)
- RPL23AP32 (ribosomal protein L23a pseudogene 32)
- FLVCR2 (FLVCR choline and putative heme transporter 2)
- CHST11 (carbohydrate sulfotransferase 11)
- MFSD11 (major facilitator superfamily domain containing 11)
- CENPO (centromere protein O)
- GABRB2 (gamma-aminobutyric acid type A receptor subunit beta2)
- MTMR11 (myotubularin related protein 11)
- TIGD6 (tigger transposable element derived 6)
- ZSCAN16 (zinc finger and SCAN domain containing 16)
- HOXC10 (homeobox C10)
- DOCK1 (dedicator of cytokinesis 1)
- CLEC4E (C-type lectin domain family 4 member E)
- FBRS (fibrosin)
- SLC17A5 (solute carrier family 17 member 5)
- SLC36A1 (solute carrier family 36 member 1)
- RNF43 (ring finger protein 43)
- MBOAT2 (membrane bound glycerophospholipid O-acyltransferase 2)
- IMPDH1 (inosine monophosphate dehydrogenase 1)
- IL2 (interleukin 2)
- LZTS3 (leucine zipper tumor suppressor family member 3)
- SGTA (small glutamine rich tetratricopeptide repeat co-chaperone alpha)
- PDLIM2 (PDZ and LIM domain 2)
- PSKH1 (protein serine kinase H1)
- TUBA3D (tubulin alpha 3d)
- NHEJ1 (non-homologous end joining factor 1)
- PLEKHA6 (pleckstrin homology domain containing A6)
- EGLN2 (egl-9 family hypoxia inducible factor 2)
- XYLT2 (xylosyltransferase 2)
- PDK2 (pyruvate dehydrogenase kinase 2)
- APBB3 (amyloid beta precursor protein binding family B member 3)
- REM1 (RRAD and GEM like GTPase 1)
- KMT5A (lysine methyltransferase 5A)
- RBM38 (RNA binding motif protein 38)
- DHX8 (DEAH-box helicase 8)
- RFNG (RFNG O-fucosylpeptide 3-beta-N-acetylglucosaminyltransferase)
- MAP3K6 (mitogen-activated protein kinase kinase kinase 6)
- PLCB3 (phospholipase C beta 3)
- RNF122 (ring finger protein 122)
- MC1R (melanocortin 1 receptor)
- BAHD1 (bromo adjacent homology domain containing 1)
- OGFRL1 (opioid growth factor receptor like 1)
- TMC7 (transmembrane channel like 7)
- FBXO31 (F-box protein 31)
- PODXL2 (podocalyxin like 2)
- GRINA (glutamate ionotropic receptor NMDA type subunit associated protein 1)
- ERN2 (endoplasmic reticulum to nucleus signaling 2)
- SMG9 (SMG9 nonsense mediated mRNA decay factor)
- NOL12 (nucleolar protein 12)
- WDR47 (WD repeat domain 47)
- DNAH17 (dynein axonemal heavy chain 17)
- MITF (melanocyte inducing transcription factor)
- ZNF571 (zinc finger protein 571)
- IRF1 (interferon regulatory factor 1)
- USB1 (U6 snRNA biogenesis phosphodiesterase 1)
- IL17RB (interleukin 17 receptor B)
- CRELD1 (CRELD disulfide isomerase 1)
- GOLGA8B (golgin A8 family member B)
- ZSCAN26 (zinc finger and SCAN domain containing 26)
- SP140L (SP140 like nuclear body protein)
- SAMHD1 (SAM and HD domain containing deoxynucleoside triphosphate triphosphohydrolase 1)
- MYO1D (myosin ID)
- STX1A (syntaxin 1A)
- PC (pyruvate carboxylase)
- MMP9 (matrix metallopeptidase 9)
- GADD45G (growth arrest and DNA damage inducible gamma)
- TMEM134 (transmembrane protein 134)
- POLL (DNA polymerase lambda)
- H1-3 (H1.3 linker histone, cluster member)
- LCP1 (lymphocyte cytosolic protein 1)
- DHX57 (DExH-box helicase 57)
- KLF2 (KLF transcription factor 2)
- TAP1 (transporter 1, ATP binding cassette subfamily B member)
- NPFFR1 (neuropeptide FF receptor 1)
- FOSL1 (FOS like 1, AP-1 transcription factor subunit)
- ZKSCAN4 (zinc finger with KRAB and SCAN domains 4)
- ZNF276 (zinc finger protein 276)
- MICALL2 (MICAL like 2)
- RAB3IL1 (RAB3A interacting protein like 1)
- MACO1 (macoilin 1)
- SMA4
- MRNIP (MRN complex interacting protein)
- CDK5RAP2 (CDK5 regulatory subunit associated protein 2)
- C1orf35 (chromosome 1 open reading frame 35)
- SLC12A9 (solute carrier family 12 member 9)
- FAM53B (family with sequence similarity 53 member B)
- AP4M1 (adaptor related protein complex 4 subunit mu 1)
- RNF25 (ring finger protein 25)
- EHD3 (EH domain containing 3)
- DFFB (DNA fragmentation factor subunit beta)
- POLR3D (RNA polymerase III subunit D)
- CHML (CHM like Rab escort protein)
